Organism: Homo sapiens
Source: Enrichr library LINCS L1000 Chem Pert Consensus Sigs
Set type: genes differentially expressed after treatment with a drug or compound
Resource: https://maayanlab.cloud/sigcom-lincs/#/Download

Up-regulated or higher (247):
PCYOX1L, CD2, NUDT11, GPI, HS3ST1, RAD23B, GALNT11, CHL1, SATB2, HP, CLCA4, PNMA1, IPCEF1, KRT20, COG5, UBE2C, PLPP3, VAPA, IL2RB, AKR1B10, CS, AGTR1, TIMM9, PCOLCE2, CP,
LDB2, CTSW, LTF, BCL11B, TYRP1, PPP1R13B, E2F2, LRRC17, MGAT4A, TARP, DHRS9, DHFR, GSTA4, ZBTB38, GPM6A, SELENOP, HOXA10, HOXB7, ALDH1A2, LY6D, GNLY, CCNA2, NUCKS1, NKG7, ITGB1BP1,
EFEMP1, PLCB1, DRC9, CLDN10, S100A7, BABAM2, FABP1, RNASE3, MUC4, RBM47, PIP5K1A, ECI2, GLO1, HLTF, MEIS1, TUBB3, PTTG1, TDO2, CXCL8, DLD, LYVE1, CXCL3, RARRES1, PPA2, NR1D2,
SERPINB3, TCF21, AKAP7, ATP5F1C, CALB1, IL2RG, BCHE, ARHGAP26, NFAT5, GATM, LRRN3, COCH, ADGRL2, ORC5, MAOA, STAR, GPR171, TOX3, PCP4, MSL1, EDNRB, STX8, NDRG2, DEFB1, TSPAN6,
DNM1L, CEACAM5, MTF2, FSD1, FAM162A, LAMA4, LMNB1, RHOBTB3, LCP2, NAMPT, MELK, IDH2, GPD1L, PLTP, GALNT12, P4HA2, FGFR3, IKZF1, HMG20B, CTSG, RORA, ABCA8, NFATC3, TMEM100, PLA2G2A,
CXCL5, LSM2, TBX2, HSD11B2, CXCL1, ADH1B, FGFR4, RHOB, CNR1, MMP12, RGS1, FAR2, BPHL, NAA15, CST7, PCNA, AGR2, SERPINB6, TFPI, PSMG2, CEACAM1, LMO4, ACP6, SCD5, FOXG1,
KIF20A, CREB1, SLC15A2, CCL13, ERAP2, KRAS, DIRAS3, S100A9, RNASE1, PSRC1, GATA2, ATP2B4, PLOD2, ENC1, MFHAS1, DLGAP5, RNF167, TMEM14A, DACH1, CDK1, HOPX, ACSM3, RELN, DSTN, CCL20,
FCGR2B, A2M, NT5DC2, GUCY1A1, DCUN1D4, PRKAR2B, CD8A, RGS4, SPINK2, HES1, RPS4Y1, F13A1, NDRG1, PLBD1, EXTL2, AMD1, LY75, PGK1, MAD2L1, TUBB2A, ALDH6A1, TIAM1, CCNB1, PITX1, GPR183,
ECHS1, CXCL2, ANP32E, KDM5D, CDC42, HAS2, ALDH3A2, ST3GAL4, KLF9, HSPA2, PIGK, SLN, PGAM1, BTBD3, MYCN, RASGRP1, EIF1AY, AK4, AQP3, CD69, CFI, MEF2C, MRPS16, DCK, AOC1,
CRYL1, EPHA4, SOSTDC1, SKAP1, ENPP4, ALOX5AP, GGH, LCN2, SSX2IP, SDHAF3, GINS2, AMACR, IMPA2, TCIM, ID4, CKB, GPM6B, ECHDC2, ANXA6, CASC3, CANT1, CCL5

Down-regulated or lower (245):
GAB2, TRIB3, ADIRF, MKNK2, PLEKHM1, ACTB, INSR, TP53I3, ADGRG2, NXN, DDX3X, P3H2, PTPN13, SLC7A11, ENTPD4, FADS1, CDCP1, PDGFRL, PLEC, MT1G, RAB8A, MMP2, RELB, SEMA3C, CXCL9,
LRRC15, CIAO3, CAMSAP2, L1CAM, CD55, CADM1, SLCO4A1, NIT1, NNMT, MT2A, SLCO3A1, AREG, COL11A1, CHI3L1, LDLR, SLC24A3, SERPINA1, SLC7A5, FST, CRABP2, COL10A1, ANXA3, PLXNC1, ATP2A3, ANOS1,
PLXNB2, GPNMB, MT1X, UCP2, SLC30A1, FKBP4, LSM5, CNIH4, TFF1, ELK3, KRT17, LAMB3, ABCC1, ITPR3, ENPP1, PPP1R15A, CTSD, EXT1, ZBED2, ZNF395, SUSD4, OAS3, SCGB2A1, HYOU1, OSBPL3,
GDF15, LGALS3BP, THBS2, RPL10, EPHA2, TRAF3IP2, SYT1, FASN, HACD2, PLXND1, PEG10, IFI16, MICAL2, TFAP2C, SPP1, ESR1, MSN, TRIM8, ACVR1, TNFRSF12A, EIF5A, DUSP4, CYB5R2, DHCR7, CPE,
IRAK1, LDOC1, ALCAM, MMP11, TMEM158, VAMP1, KCNK3, DOCK9, SWAP70, ISG15, ARNT2, SOCS1, NAT1, CEBPB, RTN2, ARMCX1, PTPRE, ASPN, FADS3, DENND3, PLAU, ABCC5, CHST15, IDI1, TAGLN,
PON3, ACAT2, KCNS3, GADD45A, LMCD1, RAP1GAP2, SNAP25, GRP, SCUBE2, USP11, DCLK1, LAP3, CEP57, ANPEP, PHC2, IRF9, EEF1A2, LAT2, SLC43A3, CARD10, ITSN2, SH3TC1, GALNT6, CAVIN3, CDH1,
PLA2G1B, IRS1, CCN2, PXDN, KRT19, SQSTM1, AXL, DNAJA3, FBXO2, LAMP5, ZHX2, TMEM243, KRT7, GREM1, AEBP1, SLC3A2, DSE, CHAC1, CDKN1A, ETS2, SGCE, LY96, RABAC1, LOXL2, WNK1,
TENT4A, TNFRSF10B, MMP3, ASS1, BFAR, COL16A1, SDC1, INHBB, NUPR1, IFIT3, STAT6, TRAM1, IPO13, PAX5, TIMP3, SCGB1D2, SLC31A2, C3, EZR, MT1E, GAS6, AMIGO2, ELF4, KRT14, HPCAL1,
DDX42, CA2, CEMIP, PLAAT3, POU2AF1, RSAD2, SERPINB5, KRT8, SFRP4, MX1, CD40, SEZ6L2, SLC75A1, SLC20A1, COMP, MXRA5, FUT1, IRF7, STK10, AKAP8L, MT1F, DUSP6, MFAP5, SLC38A1, TIGAR,
PNMA8A, IVD, LITAF, RBM34, TFRC, OSBPL10, EIF2S3, BCAP31, SLC39A14, DBN1, GABRE, MFAP2, STEAP3, FTH1, LTBP2, COL8A2, SLC35G2, PPP3CA, WASF1, DRAM1

Gene set: Ranitidine
